TRIB2
Homo sapiens, Harmonizome dataset CM4AI KOLF21J CRISPRi Gene Perturbation Atlas

tribbles pseudokinase 2. This gene encodes one of three members of the Tribbles family. The Tribbles members share a Trb domain, which is homologous to protein serine-threonine kinases, but lacks the active site lysine and probably lacks a catalytic function. The Tribbles proteins interact and modulate the activity of signal transduction pathways in a number of physiological and pathological processes. This Tribbles member induces apoptosis of cells mainly of the hematopoietic origin. It has been identified as a protein up-regulated by inflammatory stimuli in myeloid (THP-1) cells, and also as an oncogene that inactivates the transcription factor C/EBPalpha (CCAAT/enhancer-binding protein alpha) and causes acute myelogenous leukemia. Alternatively spliced transcript variants have been found for this gene. [provided by RefSeq, Mar 2009] (NCBI Entrez Gene Database, 28951)

Set type: gene perturbation
Association: gene-gene perturbation associations by differential expression of gene A following perturbation of gene B
Measurement: gene expression by RNA-seq

Increased expression (205):
AHSG, FOXP3, TNS4, GNAT2, WFDC1, ITGA10, ZNF492, EPX, CNTN6, ABCA10, MYEOV, ADAMTSL2, ADAM29, MUC16, RORC, KCNE4, TNFRSF14, IFIT2, ABCC9, SCGN, LHFPL7, ODAPH, MROH6, GP1BB, GPR12,
FLACC1, IRF8, CPT1A, HEATR9, NANOS2, VWA5B1, PRR23C, GNLY, CTRC, PTGS2, TXNDC2, TM4SF1, UBE2NL, GALR3, LGALS2, F2, RLN3, CRX, CHRNB2, CRH, CXCL2, KCNE1, PTGER1, C3orf22, SFTPB,
ASB12, C6orf58, PAX8, ASGR2, SLC5A8, TBC1D3I, GUCY1A1, MYOCOS, ST6GALNAC2, PIP5K1B, C1QTNF9B, PROZ, FCMR, TSPAN1, WDR97, CFAP157, CPNE8-AS1, NHERF4, LOC122526780, GREP1, GARIN4, H2BW1, TERB1, H2AP, GPR37L1,
SELL, LTK, ARHGAP9, LIX1, OR6C1, TEX101, PRB4, PCDHA8, ELAVL4, AGTR1, CYP3A4, GOLGA7B, ADIG, UTS2, TACR2, KCNT1, KLRF1, APOBEC1, TLR8, NHLRC4, OR11H4, FAM181B, KCNA6, PCDHGA3, ODF1,
F2RL3, F2RL2, GOLGA6D, HHATL, ADORA3, RESP18, EBLN1, C18orf63, DNAH12, GAB4, CCL27, BIN1, PCDHGB2, LMOD3, COMP, GOLGA8O, EVI2A, CCDC70, ADAM18, LAMB4, PLA2G2C, LYPD5, OTOP2, CLEC9A, CRYBA1,
ABCB1, CTXN2, LOC124900192, SLC22A24, RGCC, PCDHGB4, APOH, GCM2, ANKRD62, TCF21, EFR3A, CALML5, MROH2A, NLRP3, ECM1, MMP10, CEACAM21, TGM4, ABHD1, SCGB1A1, KRT12, HSPB9, OR56A5, OR9Q1, GAD2,
PMCH, NGB, RNASE9, TPRX1, FAM81B, KDM2B, FOSL2, MYRF, NF2, CDK11A, PAQR9, PDGFD, TMED2, POLDIP3, PECR, TTC28, TRIM23, ARL13B, EIF2AK3, PIGQ, MAF, LAP3, LACTB2, DCX, OSGIN1,
STRIT1, TEX11, IGFBP7, ZKSCAN7, BST1, ZW10, ABCG1, PRADC1, NOMO3, C19orf81, TVP23A, CD99L2, ARL6IP1, ACSL1, NDUFV1, PABPC1, AGA, HELQ, RUSC2, NCOA1, NUCKS1, PPP1R17, AKAP5, FAM114A2, CHURC1,
CXADR, BORA, AFF1, FANCA, TNKS2

Decreased expression (112):
SSC5D THSD1 ETNPPL KLHL10 SLC24A2 GPX1 APOBEC3H CD8B TRPM5 GLT6D1 FCN3 ACSM1 SLC2A2 NPAS4 DDX4 KCNK15 ZBTB48 PON1 LIPC LCN15 DPPA3 C10orf67 CLCN1 COX8C PRSS22
TMEM184A PSD2 CCDC47 OR10AG1 PHOSPHO1 SKAP1 RPA1 MUCL3 CRYGB MOB1A C10orf143 LOC124903233 CD27 MYH7B CIMAP1D ADCY4 SPEGNB PNMA6F CCDC152 DNAAF6 MPIG6B GFI1B YPEL4 SLA2 PLAAT4
KLHL6 FNDC9 ANKRD61 HSPA1L CLEC4G GLB1L PBXIP1 PRRG2 DISP2 PAQR5 SAXO4 ARSJ PCSK1 FAM76B TDG VCL PM20D1 SLC25A48 WDR19 CD248 BEST1 PCDHA6 SPMIP9 USP50 AR
AGBL2 HELZ2 PHKA1 PTMS FUBP3 DIP2A DRC8 ODR4 PITPNM1 CDC37L1 SYT3 MATCAP2 PLEKHN1 PLXDC1 TOR3A ZCCHC2 AADAT CNGA1 DTL HSD17B6 SENP6 SGK3 SERTAD2 PKP4 HP1BP3
SLC3A1 FANCL CNRIP1 PRKRIP1 SPDYE10 SOS2 FIZ1 ZNF16 ZNF577 TRIM28 ABCG2 ADH5
